AB-35-RU30_1uM
Homo sapiens, Harmonizome dataset NIBR DRUG-seq U2OS MoA Box Gene Expression Profiles

Dose=1uM (Novartis)

Set type: drug perturbation
Association: gene-drug perturbation associations by differential expression of gene following drug perturbation
Measurement: gene expression by RNA-seq

Increased expression (16):
GAPDH CDC20 SURF1 PPDPF RHOG ESM1 URGCP-MRPS24 MRPL37 EIF4E2 UPP1 SF3B6 UCK2 MANBAL RPS15 MYL2 FBXW5

Decreased expression (41):
GJD3, DHRS2, BAG3, CMTM3, STOML2, ANKRD40, TLK2, TMEM50B, IER3IP1, PLIN4, GNAS, TTC9C, PIP4P1, MSMO1, UBE2E3, ATP6V0C, KIFC3, HNRNPAB, SLC38A7, SMC5, CFL2, NIPA1, NFIX, DHX38, MAGEA3,
NDUFC1, MYO1D, HAUS2, EWSR1, POLR3D, METTL8, ZBED1, SKA3, CYB5A, OIP5, MSANTD3, CDK13, PTTG1IP, SPCS2, PMPCB, USP47
